Organism: Homo sapiens
Source: Harmonizome dataset Sci-Plex Drug Perturbation Signatures
Set type: drug perturbation
Association: gene-drug perturbation associations by differential expression of gene following drug perturbation
Measurement: gene expression by RNA-seq

Increased expression (500):
GAPDH, FTL, KRT8, ENO1, RAB10, AGR2, PKM, MUSK, SLC7A11, AKR1C3, RPLP2, TOP2A, SPTBN1, COX8A, HSP90AA1, TKT, RNF213, ACTN4, KRT18, ALDH3A1, IGSF11, MYOF, YWHAE, BICD1, TUBB,
FTH1, EPRS1, TPX2, TM4SF1, HSP90B1, CMIP, DST, UBL4A, FLNA, PRKDC, DOCK5, NRP1, ACLY, PCNX2, DSG2, SNRPB, ANXA1, VPS72, MRTFA, EXOC4, KPNB1, FADS2, HSPA5, TBC1D5, HSPG2,
SLC3A2, NQO1, USP37, MAP1B, CENPF, WWC1, PTPRA, MUC5AC, RPS5, ITGA6, FLNB, LARP1, BRI3BP, NFX1, TEAD1, HNRNPC, CTCF, HERC4, CAP1, ZNF609, CANX, PHKB, ASPM, CLTC, NT5C2,
SYNGAP1, KDM5A, RPL37A, KIF5B, SMYD3, SEMA4B, PIP5K1A, WNT7B, NRCAM, VGLL4, SRRM2, PA2G4, SON, PRC1, RDX, BSG, SETD2, GCNT2, LGSN, RPS16, BRCA1, BAZ1B, CSGALNACT1, RPS17, PRIM2,
MAP2K5, TGFBR2, PSMB2, FAT1, EIF2AK4, YWHAB, SEPTIN7, KIF14, DHX36, ITGB5, KPNA2, MFSD12, BLTP1, FANCA, ZNRF3, H3-3B, P4HB, KIF11, SUCLG2, RUFY2, MAP2K1, BICC1, MARCHF7, PKN2, MTHFD1L,
IPMK, MYADM, HNRNPH1, LCLAT1, NT5C, PCLAF, CD63, RACK1, EEF2, NACA, PCDH9, SEC11A, MDN1, ATP2B1, UBR5, MGST1, TFPI2, DCLK2, COPA, CDK6, XPO1, DDX56, RNF111, SFT2D2, SF3B3,
TM4SF20, SRC, CALM1, TMEM120B, APTX, NRIP1, GAB2, MKI67, S100A10, IMMP2L, ECT2, HSPA8, SACS, EBF1, SIK3, CHST11, PDLIM5, ERRFI1, STIL, BRWD3, RAB21, WAPL, ARHGAP12, PRKAR2A, PTGES3,
MMS22L, KIAA1671, DCP1A, NPAS2, HSPD1, PSMB5, CCDC88A, TIMM50, NME1, FNBP4, MAGT1, DNM2, USP8, HMGCR, SMARCA4, KIFC3, DMXL2, KMT2C, MCM4, BICD2, YEATS2, COP1, KLHDC10, CENPB, MDH2,
SRFBP1, POLD3, PRDX1, KRT81, FANCI, CNOT10, RPL29, TRPM7, KYAT1, RHOA, ZBTB38, IGF1R, ATAD5, BTN3A3, CWC27, MICU1, HPCAL1, AP3B1, CBX5, STAT1, HELLS, ARL6IP1, FKBP4, RPL39, PCM1,
RPL12, KIAA0232, GUSB, CCND1, ENOSF1, ACOT7, EFTUD2, NT5C3A, AEBP2, SQLE, LDAH, RAD51B, SBNO1, MEIS2, PITPNA, RHOBTB1, FGL1, PRNP, ARMH3, CORO1C, SLC7A5, ATP6AP1, GPAT3, UBR4, NDUFS1,
KRT19, MTPN, LACTB2, BOD1L1, EPHB4, PSMA7, WWTR1, GART, NAMPT, PRKD1, PHTF2, ABL1, KIF13A, CHORDC1, GATAD2B, TP53I3, SOCS4, SMIM29, CAPNS1, RPS8, BCR, FBXL20, ILRUN, CYP1B1, UNC93B1,
BRWD1, MASTL, SANBR, DIP2B, HMG20A, CD151, RPLP0, PSMA4, WDR62, ANLN, SNRPA1, GNPNAT1, MRPS18B, SHLD2, CLASP2, CLIC1, DNMT1, ARID4B, RPL19, ADAM10, YBX1, SMG5, AHCTF1, BBX, RPL4,
CDCA2, NKTR, RHOF, ZFAND5, NOMO1, POLR1B, DIS3L, KIRREL3, ATL3, RPN1, ERO1A, RAP1GAP, CAPZB, ALG5, AHCY, SLPI, PDLIM1, MZT2B, STAT5B, RPS23, SURF4, TOR1AIP2, MYL6, GALNT14, BMAL2,
IGF2R, VPS29, ANKIB1, IQCB1, PDE7A, GRK5, SLCO3A1, UTP4, PRKCE, HSPBP1, CD109, MYLK, RSRC2, RAN, COA7, ZC3H7A, OPA3, NCAPG2, RTN3, SEC13, GPATCH2, TMX3, TXN2, RPL37, EVI5,
MARK2, LONP1, ADCY9, PDIA3, ITCH, NHP2, ZFP36L2, IST1, CA12, FBXO16, S100A6, INTS2, NRBP1, AGPAT5, MRPL12, ZYG11B, PPIP5K2, BBS4, ARHGAP42, SMAD5, UHMK1, GINS1, HNRNPF, RPTOR, LETMD1,
RANBP2, FAM193A, POLR3E, CABIN1, USP14, LUZP1, RC3H2, TDRD3, PRKAR1B, RPS21, WASF2, NEBL, FOXRED2, RPS2, TOMM7, DERL2, PRMT3, PHGDH, OSBPL9, TCERG1, ATP11C, PDIA4, RSL24D1, RPS29, HNRNPA2B1,
ABHD17B, STMP1, SLC12A6, FKBP3, ZMYM5, NUSAP1, CCDC34, DENND1A, YWHAG, RPL10A, U2AF2, NUP88, XPC, UIMC1, LSM12, FNDC3A, PSMD11, RSL1D1, CREB1, EPB41L4A, CAPRIN1, SERINC1, LNX1, CEP85L, NLK,
ATRX, TPM2, SAMD1, BMS1, TMED4, FDPS, DENND6A, ZFP36L1, PIP4K2B, GAN, NDUFV1, RPS12, MYRF, AHNAK, STIP1, PSMD1, TTC17, KRCC1, COPS3, HMGCS1, ZNF569, MICAL3, SSBP4, MAFK, UBAP1,
ACADVL, YY1AP1, POLR2L, SLC16A3, CAV1, SEC61A1, RAB11FIP5, PHF14, EMP3, PLOD2, PPFIBP2, FAABTP, OSBPL1A, FNBP1L, PAQR5, MEF2A, ATP5MC3, RRP7A, HNRNPU, LITAF, GLI2, PIK3C2B, LRPAP1, ANXA2, SLC39A6,
RPAP3, VCP, GALK2, LTBP3, EPN1, CLDN1, AQR, RAPGEF1, DCTN1, TAB1, OGA, NOC2L, PSPC1, SCARB1, STT3A, WDR76, EPC2, ERH, SEPTIN9, NDUFS5, PSIP1, UBE2D3, GPD1L, RPRD1B, P3H4

Decreased expression (500):
FAM107B PTGR1 CNTN1 TMOD3 ABCC3 EHBP1 FN1 LPGAT1 WWOX NF1 MAML3 KYNU SYT1 ERC2 ZSWIM6 CNTNAP3B LSM14A PARD3 TACC2 LPP GULP1 ABCC4 ARHGAP5 PAPPA NFAT5
RPS6KA3 THSD7A CUX1 AKT3 THSD4 SLC38A2 SIPA1L3 TRAPPC9 EXOC6B TTC28 MKLN1 CYB5B RAB1A NCOR1 LHFPL2 OPHN1 MTUS1 PHF21A STX8 TRIO R3HDM1 METTL16 RHPN2 ROBO1 PDZD8
ANK3 AFF4 BMPR1B PDE3A FOXP1 DCBLD2 PLA2G4A GPC6 ALDH3A2 MTCL1 PLCB1 SLC39A11 ZCCHC7 PTBP3 TUBD1 PPP1R9A SERPINE1 ACBD6 RBFOX3 CACNA1D GCLC SIPA1L1 TAOK3 CHD9 ARHGAP26
MED13 PTPN12 ARFGEF1 ABCC2 SHANK2 ETNK1 UBE3C MGLL TANK CNKSR3 PRKCA FTO ZBTB20 PTK2 CSTPP1 REEP3 IQGAP2 GNAQ ZFHX3 JMJD1C ARHGEF28 CYRIB CD44 SSH2 PDE4D
APP CLDN2 SINHCAF COMMD10 SFXN5 URI1 SUMF1 ATE1 LUC7L3 AGFG1 VEZT ITGA3 ABHD12 NCOA3 ATXN2 DNAAF9 SKIL RPS9 TRIM37 DIS3L2 CAMKMT CP IGSF1 PDE7B CDC42BPA
RAB3GAP2 ITFG1 TMEM131 FAM13A POLK PTPRM SH3PXD2A ARID2 SMAD2 GRN DSCAM SPAG9 MRTFB GARRE1 USP34 CTNNA1 CCDC57 TASOR2 SPIDR CBFA2T2 NFE2L2 BCAS1 MRPS25 WDR44 LMTK2
DNMT3A RDH10 CMTM8 CAMK2D ZFYVE16 SPPL2A AKAP13 HSDL2 POM121 RPL13A CDC27 ZFYVE9 KMT5B MLPH CLCN7 SLMAP RBM10 CLMN IRS2 FAM120B MRPL13 BAZ2A NTN4 SCAMP2 ARHGAP24
LRBA SIN3A NONO CALD1 CTDSPL SMOC1 NFKB1 CEMIP2 CPNE8 TET3 CD99L2 S100A11 SLC22A3 SYNE2 NRG1 NIPBL PACS1 NOP58 FBXL2 FBL FGA CACNA2D1 IREB2 CTBP2 C1RL
PSMD7 ANO6 RNF19A VPS13B ASAP2 CHCHD2 SMG6 SETD5 SRGAP2 NINL DLGAP3 COMMD1 ZKSCAN1 GBE1 TPD52L1 TARBP1 PPP3CA RPH3AL ATP6V0E1 CYP4F3 FRYL PBRM1 LRP1B SOS1 TRPC4AP
SMC1A ATOSA STAU1 EPAS1 YBX3 WDR41 UNK ACACA SMAD3 GEN1 RNF145 WDR35 SFTPA2 TM7SF3 ARTN GOLGA4 KCNT2 CFLAR GRAMD1B TNRC6B GPCPD1 BAZ2B PHACTR2 CPEB2 CD38
CDYL MAP7 POC1B AGO2 NBAS TBC1D4 UBAP2 RAB2A NUMB NCOR2 STK24 HEATR5A SPINT2 LAMP2 NUDCD3 EHMT1 NIPSNAP2 NBEA KSR1 MDM2 LRRFIP2 NAP1L1 SLC25A2 PAPSS2 BRAF
LURAP1L HDLBP RRP12 PAWR RAP1B RFX2 BRIP1 WAC RPL28 SPICE1 CAB39 MBOAT7 ZNF644 MECP2 FOSL2 ANKRD17 LRP6 OSGIN2 ABLIM1 UBXN4 PTP4A2 TOMM70 TNRC18 SLC6A6 HIP1
GSR PLPP1 TGIF1 LGALS12 NFATC2IP TJP1 CHKA IQSEC2 PAFAH1B2 RALGAPA2 FAM222B MACROD2 FBXO42 P3H2 SERINC5 MSRB3 FAM133B TUBGCP2 PDE8A RSBN1L TRAM1 PON3 ATG7 SPACA6 PCDHB16
PHC3 NBEAL1 MLXIP DNAJC5 RLF GPATCH8 YAP1 VDAC2 UBE2E2 UACA STK38 NR1D2 COBLL1 TFDP2 FYCO1 NVL USP54 XRN1 ZFAND6 SYNJ2 HUWE1 IER3 RAI14 HIBADH SIL1
HMMR FANCL HERC1 ASH1L SHTN1 SHPRH SCN9A TAF15 BTG1 RBM5 MPHOSPH8 TNPO2 ELF2 ARB2A ARHGEF3 BRD4 DNAJC16 RBM33 TRUB2 SCAPER RNF43 GOLPH3 IGF2BP3 ARL15 CDK7
TBC1D15 KCNH8 SH3KBP1 MMAB KHDC4 ARID4A SSR2 CUEDC1 CNTNAP3 DAPK1 FARP2 CHD1 CLOCK SKP1 ROCK1 SLTM AGPAT3 PSME3IP1 LMNB2 WDFY2 TSEN2 CCDC138 CENPP RB1CC1 BHLHE40
SESTD1 STOX2 TXNRD1 FAM168A SCRN1 BMAL1 CUL3 ADIPOR2 WWC2 DENND1B EIF4G3 AMBRA1 CMTM4 GRAMD1A DDX17 NR3C1 NUP62 D2HGDH CLIP4 PSEN1 AGGF1 DCAF6 MTRFR CLPX FAM161A
ENSA MAP3K5 ENAH MPZ MFHAS1 LAMA5 EVA1C GLE1 NR4A1 B3GALNT2 TOR1B USP24 THADA SLC71A2 ZSCAN5A SAE1 TP63 DHX32 UCHL1 ZNF367 HM13 ZNRF1 ATRN MPP3 SUPT3H
CCNYL1 DNAH14 ACAP2 EIF2S3 DTNB AURKAIP1 RSU1 SFPQ HIPK2 RNASE3 STX16 SENP2 FILIP1 SLC25A37 SCAI ISG20L2 FLOT1 PCNX4 BEND7 STK39 DPYD DLGAP4 PRPF4 PRG2 EMC4
EIF3D RFWD3 GTF3C2 SOX4 MYO10 DZANK1 HECTD1 NCOA2 MCM3 TES TGFBR3 MRE11 SLC49A4 RPL23 MAPK8IP3 POGZ CNOT9 ALDH7A1 MAP4K4 CPLX2 HDHD3 SRPK1 APBB2 MGAT5 NUP54

Gene list: A549_NVP-BSK805 2HCl_100nM_24h
NVP-BSK805 2HCl 100nM perturbation in A549 cell line at 24h timepoint (Sci-Plex)
